Screen: Cell-essential genes in LK-2
Species: Homo sapiens
Database: BioGRID ORCS
Description: To identify gene hits at an FDR < 0.05, ORCS estimated FDRs for the CERES Avana dataset using customized gold-standard positive and negative sets of genes. The custom positive set included genes essential in at least 90% of cell lines in both the CERES Avana dataset (PMID:29083409) and the 10 lines included in Bertomeu et al. (PMID:29038160). The custom negative set included genes essential in zero cell lines from one of the two datasets and in <=10% of the other dataset.
Cells: LK-2 (Lung Squamous Cell Carcinoma Cell Line)
Setup: Timecourse, 21 Days
Phenotype: cell proliferation
Library: Avana (CRISPRn, knockout, Cas9)
Format: Pool, negative selection
Genes scored: 17670
Analysis: CERES
Hit criterion: Score.2 (FDR) < 0.05
Study: Meyers RM (2017), PMID 29083409

Hits (2185):
PSMB3, RAN, WEE1, EEF2, TBC1D3C, SS18L2, POLR2L, NIP7, EIF2S1, DBR1, KIF11, FARSB, PRPF19, GINS2, HAUS1, PSMA6, PRELID1, CDK7, BUB3, LUC7L3, RPL9, AARS1, SARS1, DDX49, PSMA1,
MYC, PCNA, CDC123, SNRNP200, SNRPD1, YARS1, CDK1, COPB1, SF3B5, BUD31, PSMA3, RPL12, CDCA8, SNAPC1, SF3A1, AIRIM, RACK1, TXNL4A, PSMB6, SPC24, RPL23, RUVBL1, YRDC, RRM1, RPS11,
UTP4, COPA, POLR2I, RPL37, PSMD7, SNRPF, WDR43, ALG2, LSM2, POLR1C, INTS11, FAU, RPL10A, DONSON, RRM2, SNAPC3, DNAJC17, PDRG1, DPAGT1, PRPF8, RBM22, VCP, ATP6V1B2, DHX37, RFC2,
CLNS1A, RPL18, SRSF3, MASTL, CCT3, RAD21, PSMB5, CHAF1B, RPLP0, SNRPB, CDC20, ATP6V0C, EIF3A, PUF60, DDB1, PSMD14, GTF2B, POP5, PELP1, DAD1, RNGTT, CDC27, PHF5A, MED11, SNW1,
DDX56, SMC2, RPP21, HSPA9, MAK16, TRMT112, TRAPPC1, TOP2A, PPWD1, EIF2B3, RPL5, POLR3A, RPS20, SF1, CDC45, LRR1, TRNT1, PSMA2, POLD3, PAFAH1B1, EIF3M, LTO1, RPS29, CENPW, ANKLE2,
UTP15, MMS22L, POLR3B, GINS1, MIS18BP1, GUK1, PSMG4, DTYMK, RPL4, ATP6V1F, CDC7, NCAPG, CHMP6, NCBP2, POLE2, SOD1, POLR1A, PRPF31, ZMAT2, ATP6V1A, GSPT1, NUP43, EIF5, VPS25, KPNB1,
CDC16, XPO1, TSR1, XAB2, RMP64, POLR3K, SYS1, AFG2B, NARS1, ANAPC11, MED8, NOC3L, SFPQ, RPL14, RPP40, PSMA5, TBCB, LONP1, HEATR1, OSGEP, DYNLRB1, GEMIN5, GPN1, POLR2J, SNRPD2,
PSMA7, RNPC3, XRCC6, SMARCB1, SMU1, POLR2A, ETF1, THAP1, RABGGTB, CENATAC, CDC5L, RPA1, RPS28, CCT4, RPS16, ELP5, CKAP5, RPS15A, UBE2N, ALDOA, RPL11, CCNA2, ORC6, RPS9, SUPT5H,
LYRM4, RPL7, DNAJC9, COPG1, POLR2B, CDAN1, SRSF2, NUP93, CLTC, TARS1, RPS19, PLK1, SNAPC5, NELFB, SUPT6H, TIMM10, COPB2, NFS1, ELOB, RFC3, NCAPD3, CDC23, MRPL21, CSNK2B, PCBP2,
SRSF11, TINF2, TRIAP1, UBL5, SRSF7, POLR2D, BIRC5, RPL27A, URB1, ACTL6A, RPL27, SNRPA1, RPL24, DDX41, SBDS, TANGO6, CDT1, U2AF2, WDR82, CDK9, DTL, UBTF, RCC1, ALG11, TRRAP,
SNRPE, DDX55, SAE1, KARS1, WDR75, ESPL1, ESF1, XRN2, TAMM41, MED30, NEDD8, TUT1, RAE1, RSL24D1, MAD2L2, TBC1D3H, NDC80, NUDT21, HNRNPK, ATP2A2, SF3B4, SCAP, YARS2, NUF2, LSM8,
NAA15, COPS6, SNRPC, CIAO3, SRBD1, POLR2E, RPS6, CPSF4, WDR18, CRCP, EXOSC4, DDX10, NEDD1, EXOSC8, MDN1, ATP6V0B, POLR3H, RPLP2, HAUS5, FBL, MCM5, RNMT, WDR77, MTBP, DHX8,
SLU7, PSMC3, EMC3, GPN3, SF3B3, PCF11, SCFD1, RBM25, SNAPC2, TTI1, NVL, PELO, RPS25, SEC13, KIF18A, NOP56, NIFK, PSMD6, DDX47, CAPZB, CUL1, CENPK, RRP12, SUPV3L1, METTL16,
EIF4A1, DUT, CSTF1, RABGGTA, EIF3G, TCP1, ROMO1, RPL7A, PSMB4, CIAO1, PSMC5, WBP11, RPS13, SMC4, EIF3D, NCAPG2, SDE2, ATP1A1, NSF, INTS3, PSMB2, SEH1L, LSM7, NOP58, MMS19,
SLC39A7, UTP20, UBA2, POLR2C, DDX54, CPSF2, RPS8, ZMAT5, ATP6V1G1, SNRNP25, SRP54, TRAPPC4, CHEK1, PAK1IP1, HSPD1, TERF2, NAE1, SAP30BP, BRF2, SMC3, CRNKL1, GGPS1, RPS27A, NOP10, GTF2E1,
ZPR1, PRPF38A, BUD23, SRP14, MCM7, SRFBP1, RPA2, GEMIN6, ATP5F1E, NCBP1, EIF3E, NAA50, SPC25, HSPE1, NOL10, USP36, DHPS, PRIM1, DNAAF10, MTOR, QARS1, RPL32, U2AF1, TXN, PPA1,
RBM39, NOP2, PCBP1, NOL9, CCT2, MARS2, PPP1R15B, CIAO2B, PRMT1, SSRP1, TMA16, UBA3, RPL3, UPF1, ELP6, MTREX, YJU2, SF3A2, RPL31, CHAF1A, TRAPPC3, PMF1, CHMP2A, CENPN, EPRS1,
TAF1C, POLR2G, PTCD3, WDR5, IMP4, TARS2, UBR4, NAPA, SPOUT1, WDHD1, WDR12, TOMM22, RUVBL2, NUS1, INTS9, FCF1, MARS1, POLE, RRS1, IMP3, ERCC2, PSMA4, TFB2M, MTPAP, PPP4C,
HYOU1, AURKB, EIF3B, RPS24, PWP2, POLR3F, DNM2, BUB1B, EBNA1BP2, PDCD11, RBBP5, SMG1, ERH, PRPF38B, LETM1, UBE2M, ELAC2, NSA2, EIF3I, COX7C, PPP2R3C, DYNC1H1, THOC7, GTPBP4, SCD,
EIF1AD, ARCN1, EIF4E, TFRC, WDR1, RPL34, RPL19, GPN2, PSMD4, RPL36, MRPL33, UFD1, PSMD13, RPL18A, AURKA, RPS3A, RPS18, SMNDC1, TTC27, GNB1L, UTP3, ELP1, MAT2A, BOP1, RPL8,
GINS3, TAF5, SNRPG, ECD, CDIPT, CLP1, GTF2A2, SSU72, ARMC7, MNAT1, PABPC1, USP5, TAF8, PFDN2, MOCS3, BYSL, H3C15, SEC61A1, ACTR2, POLR1B, GRWD1, NRDE2, TUBG1, PHAX, PGD,
ELL, SOD2, FDXR, TONSL, PRPF6, ELP3, HAUS4, TUBGCP2, SNRPD3, PFDN6, ARL2, MRPS6, TIMM13, PSMD3, PMPCB, MRPL4, ZNHIT2, EIF3H, RPP14, GTF3A, BORA, HNRNPC, NOP9, DHX33, ISCU,
RPS14, TAF6, SBNO1, HAUS6, DR1, CTCF, EIF3CL, CARS1, HSD17B12, DYNC1I2, NUP133, RPS17, ACTR6, RAD51, FEN1, IPO9, POLD1, ANAPC2, EEF1A1, NMT1, RPL17, PPAN, MED4, WNK1, XRCC5,
VPS13D, KTI12, LRPPRC, RBBP4, ARIH1, PSMG2, WARS1, FNTB, TAF7, RPP30, COPS3, MIS18A, IPO7, BRD4, MED6, PSMC6, MPHOSPH10, CIAPIN1, DHDDS, PMPCA, BRF1, NUTF2, RTCB, SKA3, WDR74,
CPSF1, SASS6, PDCD2, PHF12, CHERP, NUP205, EIF5A, CDC6, GRPEL1, NMD3, RSL1D1, CWC22, CHD4, PRMT5, RACGAP1, PHB2, RAD9A, NFYC, SNRNP27, CSTF3, PPP1R12A, SF3B1, SF3A3, AFG3L2, LSM6,
TOP3A, VARS1, BMS1, KRI1, RPN1, KIF23, TIMELESS, NCAPH2, TTI2, SF3B2, DHX15, XRCC3, TNPO3, SMN2, MAD2L1, NACA, RPAIN, TMED7, PKM, CFAP298, EXOSC6, MED1, POLR1H, YEATS2, MRPS24,
PTPN23, FARS2, MED26, BRIX1, RPL6, ECT2, RPS23, VPS41, MED17, DDX42, RRP15, NUDC, UBE2I, TICRR, HARS2, PDAP1, CSE1L, PRPF4, SRRM1, HNRNPM, PRELID3B, COPS5, ZBTB11, YKT6, NOP16,
RPL37A, ATP5ME, GTF2E2, KANSL3, IPO11, ATL2, MRPS5, RPA3, UPF2, SGF29, CNOT3, ACTR10, ABCE1, SLC7A6OS, GET3, PPIL4, HDAC3, SACM1L, H2BC11, RBM14, RPS3, NOC4L, WDR55, NUP85, VPS18,
SNRNP35, RAD17, EMC1, OSTC, PGS1, MBTPS1, CTU2, MRPS21, PCID2, IK, ADAT2, GTF2H4, NDUFS5, UBE2L3, MRPL57, PSMC2, MRPL39, RRN3, DMAP1, DCTN6, ISCA2, SHQ1, DCTN5, RPS12, CMTR1,
MRPS23, GAPDH, USPL1, TRAPPC8, BCLAF1, RBM48, LSM3, RPL15, ICE2, SNRNP70, RPS2, KIN, RBBP8, DSN1, EXOSC10, NRBP1, COG3, FOXD4, OIP5, HSPA5, CEP43, POLA2, RPL13, DIS3, BAMBI,
VPS33A, TRAIP, PTPA, RPN2, CHCHD4, MCM4, LENG8, CENPH, NOL6, DDX19A, PI4KA, RNPS1, PIK3C3, RPS27, CTNNBL1, HNRNPH1, PAXBP1, RPL35, GNL2, PSMD11, SNU13, GRB2, TUBB, NFE2L2, CDC73,
IPO13, TPX2, PSMD1, EWSR1, MRTO4, DDOST, CINP, HARS1, CMPK1, RAD51D, OTOP1, WDR7, GMPPB, RIOK1, NUP214, DICER1, IARS2, HAUS3, CHORDC1, DARS1, AAMP, MRPS16, SARS2, KAT8, ISY1,
SAP18, COA7, PGAM1, DPH3, LSM11, EXOSC5, AP2M1, ZC3H8, ZNF830, C9orf78, DDX27, RFT1, METTL14, ANAPC4, HINFP, POLR2K, RPL23A, NUDT4, ATP6V1D, CUL2, PHB1, AHCTF1, MCM2, STRAP, CDK11A,
GARS1, TOMM40, ATP6V1E1, GET1, AFG2A, PES1, TBCC, RBM17, ATF4, POLR3E, MRPL34, TUBGCP5, ENO1, ATR, ALG1, ST20-MTHFS, INCENP, COPE, PRKRA, WDR46, CTDP1, TBCD, ATP5F1B, MFAP1, XPO5,
MAU2, SULT1E1, NOP14, PPIH, NDUFA6, IARS1, EIF2B2, MRPS35, EIF2B1, ANAPC1, TAF10, PRC1, RBM28, PPA2, SEC61G, VHL, THOC3, SYF2, ZNHIT3, SUPT4H1, NXF1, LTV1, GOSR2, HEMK2, INTS5,
TRAPPC11, IRS2, ELP2, RUMY2, TFAM, DPH6, SUGP1, EP400, EFTUD2, MRPL54, RPTOR, PLK4, PPP6C, PPP1R10, NUBP2, ACSL3, VMP1, UQCRC2, NOB1, GBF1, NRF1, TTC1, RPAP1, MLST8, MSTO1,
SMG5, XRCC2, MRPL16, NHP2, ATP5PB, TPI1, RPL38, URM1, ILF3, PNN, DNAJC11, RTRAF, POLD2, RPF1, SETD1A, ZNF207, GTF2A1, TOPBP1, RIOK2, MRPL43, RBM8A, COPS8, WDR3, TOMM20, MRPS34,
HNRNPU, GNL3, LARS2, METTL1, PRORP, MEPCE, COX17, ARFRP1, SRSF1, VMA12, MCMBP, RBMXL1, NSMCE3, PSMD12, NXT1, PSMD2, RPSA, CRLS1, ESS2, CYCS, RFC5, VPS28, RPL7L1, MYBL2, SNF8,
FDPS, KRABD5, SRSF10, NAA35, ALG14, CCNH, USP8, METTL3, GTF2H1, OR4F4, COPS4, MRPS18B, MRPS11, SON, DDX24, CDC37, ORC1, FBXO5, GFER, FMC1-LUC7L2, PPIL2, SMG6, TUBGCP6, CCNK, ANKRD20A2P,
ZNF676, SYMPK, ILF2, PSMG3, GINS4, MRGBP, CACTIN, DOHH, RCC1L, CNOT1, SART1, BDP1, PPP1R2, RPAP2, PPP1R8, PNKP, MRPL41, SGO1, ATP5F1D, TPT1, METAP2, TUBGCP4, PPP1R11, EIF4A3, CPSF3,
METAP1, MED18, KRR1, DOLK, ATP5F1C, URI1, PSMG1, CHMP5, DDX59, NBAS, POLR1F, NFRKB, EIF6, RGPD6, SEM1, NLE1, PYROXD1, EARS2, MRPS14, STX18, TPR, SFSWAP, VMA22, PRPF3, WDR25,
UQCRC1, AKIRIN2, PLRG1, SLC25A26, TTC4, PRPF40A, AP2S1, GMPS, MRPL53, FIP1L1, CENPA, CCT8, TTK, MRPL10, POLR2F, COQ4, CDC42, YEATS4, AK6, RAD51C, RARS2, RBAK-RBAKDN, ADSL, ZNF574, MRPL18,
EXOSC2, GEMIN4, INTS4, NUCLEOLIN, THOC1, TSEN54, MED7, DENR, TWNK, RRP1, EEF1G, ACTR8, TELO2, ZNF407, EIF3F, MRPL15, MRPL27, MRPS7, TMED2, NUP88, RANGAP1, CCDC174, TEDC1, RTTN, QRSL1,
ZNF492, TBL3, NOTCH2NLA, AQP7, MTG2, NR2C2AP, MED21, INS, ANAPC15, SETDB1, DDX18, NAA20, DHFR, SART3, TICAM2, TUBGCP3, TRMT5, DRAP1, TIPIN, CHTF8, MCM3, TSEN2, CEBPZ, C19orf53, NSMCE1,
NPAT, MIOS, DDX21, ANKRD49, DDX5, MRPL20, NOM1, NOL8, BRCA1, KCMF1, SLC2A1, PTPMT1, NUP98, CCNL1, NPLOC4, CEP192, SNIP1, NCAPD2, CFAP20, SUMO2, DNAJC8, SEC63, PAM16, NUBP1, MRPS12,
TSFM, CDK2, ZBTB35, MRPL12, TMEM258, TIMM44, MRPL2, PNPT1, MRPL38, THOC5, SRP72, PSMC1, STON1-GTF2A1L, CFL1, RRP7A, FARSA, NDUFAB1, MRPS9, NDUFA8, PARS2, PSMB1, INTS7, PWP1, UROD, ATP5MF,
ABCF1, SKA1, HMGCS1, U2SURP, MICOS10, SENP6, RPLP1, DDX23, SRP19, MRPL49, MAGOH, NDOR1, MED9, BRCA2, CCND1, PIK3CA, RPL26, SKP2, FXN, TIMM23, UBR5, NDUFA11, TSG101, NELFCD, NPM1,
KANSL2, TIMM29, CDC40, POLG2, TADA3, RBM19, SLC25A28, MRPS22, TEDC2, AARS2, DCTN2, MRPL45, VPS51, TSPYL5, CENPP, INTS13, DAP3, SNRNP40, PSAT1, POLRMT, CDCA5, MRPL14, NOL12, NUP107, BANF1,
NDUFB8, GPS1, TADA2A, RPS15, NELFA, TTF2, RPS19BP1, PPRC1, MIPEP, ANAPC5, VIRMA, PSMB7, UBAP1, WDR4, KDM2A, CCDC86, DNAJA3, UQCRFS1, TXNL4B, EMC7, TXNRD1, EFL1, DYNLL1, GTF2H2C, GLMN,
LARS1, PSMC4, NBPF3, NAPG, GFM1, CENPO, MZT1, TPRKB, SPCS3, RPF2, KIF14, SUPT16H, NPEPPS, GTF3C6, EXOC4, TAF4, COQ2, SOX2, STX5, DET1, KDM8, UTP25, CHCHD1, ATP6V1C1, EXOSC7,
TAF2, ARGLU1, BCAS2, NAT10, SNRPB2, MFN2, MRPL35, TSLIG3B, SSBP1, DNM1L, RPS21, TBCA, NDUFB4, ZNG1B, RFC4, MRPL55, SRPRA, RBBP6, HSPA14, CWF19L2, DDX52, ZMYND8, THG1L, FAM86B1, YTHDC1,
DHX36, WDR33, MCM3AP, UQCRQ, GGTLC2, EEF1B2, HYPK, HECTD1, TEX10, 729574, MRPS27, RPAP3, PEDS1-UBE2V1, GLRX5, COPZ1, EIF1, RPUSD4, CYC1, SNUPN, BANP, ACACA, H2AC20, HNRNPL, NDUFS3, NDUFS2,
GLRX3, NUDCD3, NDUFB10, ACTR1A, USP10, MAX, KLC2, TYMS, E4F1, COASY, PPP1R7, PPIA, INTS1, TLN1, CNIH4, ATP6V1H, SEC16A, TP53RK, LSM4, DDX51, NKAPD1, MED22, H3C13, NCAPH, CTR9,
TIMM17A, SREBF1, FASTKD5, THAP11, LARP1, YY1, NUP153, RAB6A, POU5F1B, TARDBP, NPIPA1, NCKAP1, MRPL22, IFITM3, INTS14, NOL11, NAA25, NIPBL, NOL7, EXOSC9, EIF3L, VEZT, RABIF, FAM32A, MRPL24,
BRD2, MIS12, SEPHS2, NUP35, GTF3C1, NDUFS1, POLR2H, GTF3C4, ZRANB2, RPE, HIRA, POLR1E, KAT5, SSH2, ZNF687, ACIN1, BCL2L1, NSMCE2, AQR, LSG1, ACO2, PPP4R2, ERAL1, H2AZ1, EIF4G2,
DCTN3, EP300, PRKRIP1, BTAF1, MRPS26, YPEL5, STIL, MRE11, UTP11, USP37, ANAPC13, NUP54, MRPL36, SNAPC4, SPATA31A6, CCDC59, EDC4, TIPRL, SDHD, RNF20, PLA2G10, MANF, DDX28, CENPT, EMC4,
COX15, NOA1, NSUN4, SDHC, ZNG1C, ZSWIM7, YJU2B, SRPRB, POP4, KNL1, SMARCA4, H2BC14, FOXA2, AGAP6, EIF2B5, TUBB8, DBF4, SNRPA, TADA1, PPIE, CFDP1, NUP160, NDUFB6, EEF2KMT, RPL28,
RPS7, MRPL13, PET117, E2F6, NDUFS8, SPDL1, MRPL17, COX19, BARD1, MED29, SRSF6, MIMS1, PSMD8, GSTT2B, PITRM1, COQ6, GRSF1, COG6, SIN3A, EXOC5, NDUFA2, NHLRC2, ARF1, SF3B6, CXXC1,
ZFC3H1, GTF2H3, MRPL9, HMGN2, RNF8, BAP1, ABHD13, LCE1C, LAMTOR4, POP1, TSEN34, NCOA4, RPL29, COG2, MRPS25, PABPN1, HMGB1, ABHD11, CTU1, MVD, EXOSC3, HUS1, ORC4, RNF40, REV3L,
WAC, ZNG1E, COX5A, GPI, DDX11, OPA1, HSPA8, TUBE1, AHCY, NDUFAF3, POLG, TFAP4, ZNF217, TGS1, COX6C, ATP5F1A, LINC03124, ARGFX, TIMM9, SMC6, PARN, COQ5, COA5, ZC3H18, WDR73,
UTP23, PTCD1, TFIP11, NOLC1, HMGCR, ORC5, HAUS8, POLR3D, WDR70, UNC50, NUP62, SLC25A3, TBX2, NDUFAF7, RNF19A, MTRNR2L8, EIF2S2, NFYB, TRAPPC5, WARS2, MRPL3, TRA2B, RPL36AL, SPCS2, SKP1,
ADRM1, MRPS10, CHMP4B, BUD13, SMC5, ZCRB1, UBE2G2, LAMTOR3, COQ7, TMEM167A, SURF6, RBM42, SMARCE1, GMNN, SPRTN, COPS2, IFITM2, RINT1, MRPL32, NDUFAF8, VPS13A, RHOQ, PRPF39, SIVA1, MYBBP1A,
WDR24, LSM5, DAXX, 10896, H2BC13, UQCRB, TRIT1, TERF1, CNN2, USE1, RCL1, ZNF559, TIMCC, ATMIN, PAF1, SDC1, HM13, EXOC3, MCL1, RPS5, FECH, MED19, VPS35, GCN1, HJURP,
RMI1, XRN1, NPIPB5, RAB10, MED10, ZNF253, JAZF1, ARPC4, CYB5R4, CHCHD3, FTSJ3, DHX9, PREB, MRM2, PDCD6IP, ZWINT, RTN4IP1, ICE1, POTEG, METTL17, RANBP2, NDC1, DIMT1, CCNB1, LRRC37B,
SERBP1, DCPS, TAF6L, CCP110, UTP18, ERCC4, PKMYT1, SEPHS1, SNRNP48, STN1, CTPS1, TUBD1, ZNHIT6, MRPS28, ORC3, NOPCHAP1, COA6, CHP1, PGLS, GLE1, INTS10, VARS2, ATP5PF, OR1E2, NAF1,
GTF3C5, ALG8, ZNF816-ZNF321P, MYB, KLF4, COX11, COXFA4, CHMP3, DNLZ, UQCRH, ELOA3BP, FLII, NDUFB5, INTS8, BCS1L, CTDSPL2, CFLAR, TOP1, YME1L1, PEX11B, ING3, ACTR5, RPL41, PRP4K, NDUFB3,
LSM12, URB2, H2BC4, PYURF, AASDHPPT, HNRNPR, RTF2, TFDP1, GOLGA8K, DDX20, NUP155, ISG20L2, PTDSS1, UBA6, BNIP1, SRP68, DDX1, TRPM7, MED28, SYNCRIP, NDUFAF6, COG4, GOLGA6A, CEP135, LST1,
PRDM10, COX5B, SAMM50, TRMT6, EIF2B4, TEN1, SELENOI, CUL3, CCT6A, ASCC3, UBA52, PDCD5, SINHCAF, GTF2F2, HEATR3, SEPSECS, SRF, BRPF1, NUBPL, MRPS18A, BRAT1, ALG1L1P, CLSPN, DARS2, UNC45A,
SRP9, FERMT2, CPSF6, PFDN1, TMEM208, PPIL1, DHX35, TADA2B, EXOC1, TECR, CTAGE9, PI4KB, DDX6, ISCA1, REXO2, MED20, TAF3, H2BC18, TMX1, ARHGEF7, RAD1, RNH1, OR7A17, PPAT, ZFP69B,
CARS2, H2BC6, CLASRP, HSCB, GNAI1, HNRNPCL1, ZNF468, FAM133B, RARS1, RBM4, FOXRED1, ATPAF2, BUB1, VPS29, RNF14, CCT5, HSP90B1, PIK3R4, FH, AURKAIP1, SSB, OR4K1, OR4F21, PDE4DIP, SUPT20H,
SLBP, NSD1, INO80, DHX16, CAP1, BRD8, NOC2L, SSBP3, EXOSC1, BTF3, GADD45GIP1, MRPL51, FAF2, NAA30, SLC35B1, PAQR3, SKIC8, CRKL, UGT2B11, ANKRD36, AATF, PTBP1, NDUFS7, DPH5, VPS26A,
AHCYL1, NELFE, SPDYE1, PAICS, TBCE, MTG1, TCERG1, MEAF6, LPA, SMURF2, ELOC, KRTAP5-7, KRT8, OR11H1, INO80B, ABT1, NASP, INTS15, MRPL1, SPDYE2, ADAT3, PPARGC1B, SEC62, MRPL37, ZZZ3,
C3orf38, SAP130, PDPK1, CYP4F11, EIF4G1, PLGLB2, C1QBP, FRG2, SRCAP, CENPE, CYB5B, GABPB2, POLR3C, SP3, ZNF317, MCM6, DNTTIP2, GABPA, TBC1D5, PPP2R1A, SETD2, OXSM, SFR1, TRNAU1AP, ARF6,
HSPA13, ZNF442, CCAR1, DPH2, MRPS2, GEMIN7, LYSMD1, NDUFB7, FNTA, SLC39A10, DCLRE1B, PARL, DPPA5, TAF1B, MRPS31, SIGLEC14, TMX2, UBE2D3, OR4N2, H2AX, CFD, H3-3B, KCNK4, CENPL, CD2BP2,
EMC6, HOXC10, ATP5MG, RPL17-C18orf32, GALP, CPD, SDAD1, MTERF4, FGF10, ARPC2, ATRIP, FAM25G, PPIAL4D, ZBTB17, TSC22D2, POLE3, EXOC8, EIF4B, ZCCHC9, DPM2, RIC1, NOP53, FOXD4L6, FOXP1, SCO1,
RNF168, THOC6, PPHLN1, ASNSD1, PSME1, SCNM1, EIF3J, AGAP5, ZGRF1, USP39, SPRING1, NUFIP1, MRPL28, RFX5, HSF1, ITGAV, GJA3, LIMS1, ARID2, CEP68, PSTK, PTK2, MVK, HMGA1, C1D,
RHEB, TMEM143, TVP23C, MYO1H, ZBED11, CCNT2, PPP1R14B, FSAF1, VPS39, YBX1, OGFOD1, QRICH1, ELP4, DRG1, PFN1, NDUFAF4, METTL23, PPP1CA, MRPL50, PNO1, KIF20B, TRPS1, MRPL46, TRUB2, NDUFC2,
ENSA, GTF2H2, FBXW11, CRACD, TKT, RICTOR, ALYREF, ITGB1, MOGS, TUBA1C, POLQ, IER3IP1, SPG21, GON4L, STUB1, NISCH, CTC1, LENG1, WASHC3, ANLN, UBE2J2, ERVW-1, INTS2, GPR179, EPC2,
SRRT, ATP1B3, FDX2, KLF7, HGS, MINDY1, KRTAP4-2, PPP1CB, MBTD1, FGFR1, PPME1, MSH2, NARS2, KRTAP10-1, IBA57, CKAP2, MTRF1L, MCM10, UBE2V2, ASF1B, DDX46, MYO18A, BCAR1, UTP6, WTAP,
RAB11A, CPAP, API5, RTEL1, RRP9, EXOC2, DNAJA1, CCT7, MED24, SLC25A1, ALG6, CHMP1A, CWC25, CASC3, COQ3, OVCA2, MYH9, WDR59, RPP38, FBXO11, WAPL, KRT10, GAR1, UBE2H, CEP85,
NR0B2, DERL2, RIF1, TBC1D28, GATB, CEP131, RAC1, LARP4, ZBTB2, TRIM49C, NAGLU, CAPRIN1, TLCD1, MDH2, TMEM97, KANSL1, CS, E2F3, HNRNPA2B1, DLX5, LAMTOR2, TIMM22, RAD51B, SPTLC1, HSPE1-MOB4,
LIG3, XYLT2, MRPL23, RNF139, CAMLG, HOXD13, USF2, PDCD7, TWF1, UCHL5, HNRNPA0, VPS37A, RMND1, THAP12, MRPL19, VPS16, POP7, AP1G1, CADM4, DROSHA, TAF1D, H2AC4, NBPF15, TAF5L, KRTAP15-1,
MBNL1, PYM1, RBM12, OSBP, POT1, LIN52, PSPC1, NDUFA5, DCTN4, SEC61B, WDR26, RAC3, NDE1, SRRM2, RPIA, TREML2, C17orf75, CENPC, SLMAP, ACLY, WBP4, PIAS1, GOLT1B, TAF1A, SRD5A3,
PCDHA4, UFM1, SREK1, ELOVL1, PROCA1, RCOR1, RBX1, MED27, MSRB1, TFB1M, CORO6, MGAT1, MRPL40, BET1, ZNF335, POGZ, GPATCH1, BRK1, SLC33A1, MED31, FAM229A, OR5B3, TMEM69, TMSB10, RTF1,
YPEL1, CDC26, PTPN11, SPAG5, GSDMA, CIT, PIP5K1A, DNAJC19, MOK, HAT1, RNF4, TAF13, GOLGA6L6, SCAF8, OR2T5, GPHRA, GNPNAT1, PRAC1, RAB7A, CHCHD2, CEP152, ZNF710, PEX1, RBIS, PCYT1A,
SARNP, BRD1, RFC1, COX18, OR5K2, TTC14, SNAP23, ZFP69, COG8, ZPBP2, NFU1, AP4S1, MKRN1, ANKRD52, POTEI, CRIPTO, USP1, CRIPT, ZNHIT1, LOC7795, MEN1, RNASEH2C, CDIN1, UBQLN4, STARD7,
ZNF284, TSLIG1, METTL25, CASZ1, CBLN1, STAT5A, PRPF18, ARL4D, OR4A47, HAPSTR1, MAFG, COX10, DPH1, KRTAP9-4, DDX39B, DIDO1, EXT1, NDUFA13, XRCC1, KMT2B, VCPIP1, COX6B1, SSR2, BPTF, MST1,
BAZ1B, TBX3, FAIM, SMARCC1, PMM2, SDHAF2, CDK6, MCRS1, CSNK2A1, ACTB
